Gene set: CPC001 HCC515 6H-bml-190-10.0
Species: Homo sapiens
Database: Enrichr library LINCS L1000 Chem Pert
Set type: genes differentially expressed after treatment with a drug or compound
Resource: https://clue.io/

Up-regulated or higher (46):
CCT2, CENPS, NVL, WASHC3, SPR, ARHGAP33, APOA1, ARPC2, DEPTOR, C2CD5, CD93, NFIB, OLFML2B, PUS7L, ATF2, NAV2, IL6ST, MARS1, GM2A, TLR5, CDK1, GNAI3, CCDC81, AASS, GPRASP3,
FBXO11, NMT1, FGFR2, BRD3OS, EPB41L1, EHBP1, CDHR1, BCL7A, ANK2, CDKN2A, ADCK2, CASP10, ERAP1, ARHGEF6, NRIP3, LSM14A, ILK, EIF5A, NPAS2, GNL3L, EPAS1

Down-regulated or lower (36):
DPY19L2P2, DHRS2, MELK, ATP5MJ, AP3S2, CASP2, NARS1, FBXW10B, RAB11FIP2, PGRMC1, ITPR2, KRTAP9-9, LHCGR, ARSL, RPL18, CDC42, KNOP1, SNTB2, CHD7, PCLAF, CCDC33, HNRNPH2, HSPH1, GP2, DYRK1B,
FMO2, LLPH, PKLR, SEC61A2, BTD, ATP9A, ZSCAN32, TOR1A, XK, BCAT1, CRYM
